# MGS1450 Murine quad age20wk high fat diet v low fat diet GSE17576

Organism: Mus musculus
Source: Enrichr library SysMyo Muscle Gene Sets
Set type: genes differentially expressed in disease samples or models against controls
Resource: http://sys-myo.rhcloud.com/

Down-regulated or lower (8):
Acp6, Aqp4, Cbr2, Lmod3, Mlf1, Nipal2, Nrep, Spns2

Study: GSE17576
